AE-32-DP61_10uM
Homo sapiens, Harmonizome dataset NIBR DRUG-seq U2OS MoA Box Gene Expression Profiles

Dose=10uM, Cpi-203, BRD4 gene inhibitor targeting BRD4 (Novartis, 71291068)

Link: https://pubchem.ncbi.nlm.nih.gov/compound/71291068
Set type: drug perturbation
Association: gene-drug perturbation associations by differential expression of gene following drug perturbation
Measurement: gene expression by RNA-seq

Increased expression (288):
TIMP1, MT1E, CLPTM1L, DCXR, MT2A, DHRS2, TUBB4B, FTL, GPX4, RPL12, MT1X, NBEAL1, RPL28, SLC25A21, CCDC85B, MT1H, PRDX1, TPT1, HMGA1, EEF1D, LAGE3, MYL12A, RNASEH2C, RPLP1, EIF1,
S100A10, MRPL13, TMSB10, SLC6A8, CCN2, IL18, MCRIP1, RPL4, VIM, MYL12B, FTH1, POLR2L, CALM1, RPS18, RPS28, LGALS3, RPS8, RACK1, RPL8, ANXA2, TXNDC17, RPL7A, TUBB2B, RPL15, SERTAD1,
RPL13A, GSTP1, RPS2, SELENOM, METRNL, SQSTM1, SLC25A5, TNFRSF12A, TUBB6, NQO1, TAX1BP3, COX6A1, NAXE, ATP5F1B, EIF4EBP2, COX5A, APLP2, RPL5, SOD1, RPL19, DYNLL2, TPM2, AAMDC, ATP6V0B, SDC4,
UBB, LDHA, PLEC, RPL23, EIF4A3, SLC25A4, TAF10, FAM89B, CTSB, PLK3, ELOB, RPL36, RPL9, PPDPF, CKB, MFSD2B, PNPLA2, IMPDH2, OAZ1, PSMD12, EEF1A1, STUB1, HSP90AA1, SRXN1, HPCAL1,
NANS, RPL3, MAP1LC3B, RPLP2, TMBIM6, SOD2, RPS20, GCAT, HSPA8, PPP3CA, PMEPA1, RPS10, FAM177A1, JUND, CREG1, UFD1, RPS4X, TXNIP, C1orf50, REEP5, CD44, DNAI1, CNFN, NDUFB2, RPL36AL,
EGFL7, MAP2K3, DGAT1, RHOF, TOMM20, PSMB1, B2M, BEST1, RPL10A, SERP1, RPL27, PSMB4, CD59, EPAS1, SYN1, GNAS, NNMT, MXD4, ANAPC16, THEM6, MCL1, DBI, AKR7A2, SLC25A39, ARRDC1,
ZNF114, TNFSF9, GPX1, FAM222A, EEF1B2, PCBP2, CAVIN1, UNC5B, RNASE1, PDLIM4, TGFB1, DGCR6L, TSTD1, NACA, KLHL21, TRNP1, OSER1, PIGH, NPTXR, ITM2C, RPS13, POLR2H, UBL5, FAM162A, TCP1,
MDH2, RSL24D1, TPRN, NAA38, HBEGF, PGK1, RPL26, OLFM1, JSRP1, CCS, PSMA7, CBR1, GABARAPL1, GABARAPL2, HES6, FAHD2B, FOS, MRPS6, PRAF2, KCNC3, MIDN, MAPK8IP1, RPS5, YBX3, NGFR,
LAMTOR5, FAM107B, CYP7B1, UBA52, BCL2L12, SNRNP25, ADCK5, RPS6, BNIP3, TIMP3, DISP3, TACC1, IER2, TXNL4A, DDIT3, HLA-E, TUSC2, AIMP2, CDHR3, HMOX2, JPT1, RPSA, PCNA, CLIC4, PNRC1,
PSMD4, NDFIP2, RPL7, SLFN5, PIM3, GLRX, AVPI1, ROPN1L, GCH1, IDH3A, RDH10, HEXIM1, ARRDC4, TBCB, CHLSN, SLC39A9, SLC25A3, MANF, SERF2, FAM76A, ADI1, PTTG1IP, C18orf32, RPA3, INSIG1,
CARHSP1, RPS3A, LDHB, CHST8, FGFR1, LRRC37B, IL11, ETHE1, LOC112694756, IER3, FAM234A, NFYA, CAMK2N1, TANGO2, CNBD2, CSF3, RAP1A, SLC25A19, CLEC11A, CLCC1, RETREG3, COQ8A, HBA1, CTNNBIP1, TLCD1,
PNMA1, TSG101, PPP2R5A, RNASET2, WIPI2, SMIM14, MAP1LC3B2, SNRPD2, UROS, ACADS, BRINP1, STARD7, DUSP18

Decreased expression (560):
TRIP6, PDLIM1, EDN2, SERPINH1, DTYMK, TSPO, ID3, MFAP2, KCNN4, CRYAB, LSM7, KRT75, AP1M2, HDGF, TUBB, TXNRD2, TPM1, SYNGR1, SDC1, S100A2, TNNT1, NUPR1, PYCR1, CDK4, LYPD1,
APOBEC3B, MRPL30, TRPM2, KLK6, STOML2, PHF19, PIANP, RPS19BP1, PLPP2, EIF6, C19orf33, PAFAH1B3, NT5C, CLPP, BABAM2, ID1, TGFB1I1, COMT, HAPLN1, CAV1, UNC13D, KRT80, CXCL14, MINDY4, COMMD4,
SNRPC, NUP62, FHL2, CHD3, KCNMA1, SYTL3, MYL2, CCDC9B, KRT15, MED24, FOXS1, PLK2, EMP3, QPRT, EIF4EBP1, MRPS18B, UBE2C, FLOT1, MMP24, ECH1, NDUFAF8, TNS3, UQCR10, COL16A1, HOXC11,
STAT6, ACTG1, VPS28, SERPINB6, AGTRAP, CUEDC2, BABAM1, CCDC80, TGFBI, NELFE, DTX3, KRT81, SYTL1, BIRC5, COMTD1, URGCP-MRPS24, TAGLN, PCBD1, DIPK1B, RBM14-RBM4, DMKN, TSPAN4, HAX1, HOMER3, CUTA,
TIMCC, PDLIM2, AP1S1, IFRD2, EEF1A2, COL1A1, C12orf57, HNRNPD, SUGCT, PTPRA, MTCH1, TRIB3, TLE5, CMTM3, FANCD2, MZT2A, IGFBP5, PMF1-BGLAP, THY1, PEF1, FZD2, CHCHD5, MRPL23, DDAH2, GAREM2,
MDK, PPP1R13L, SSC4D, HSPB1, MAB21L4, CLIC1, OCIAD2, STMN1, CENPM, IFNGR2, PCLO, NECTIN4, TACO1, PSMC3, TGM1, TMEM109, GPRC5A, CNN1, SHMT2, ANO2, NF2, MKS1, NOL12, ARL2, MED12,
POMZP3, BDH1, LCTL, SNRPB, IL7R, NTHL1, HIRIP3, ALKBH4, NCAPH2, HR, ANXA8L1, TIMM13, FBLIM1, PACSIN3, LONP1, DDX56, FBXO2, NDUFA9, ANXA11, MTHFD1, VSTM1, CCL26, NME4, PHF5A, CAPNS1,
MRPS7, CNPY3, COA3, ANXA3, FES, CD276, DDB2, ADGRG1, KEAP1, CALR, TMEM9, LSM4, ARHGEF10L, LETM2, ATP5MC1, STRA6, TGM2, NLRX1, CC2D2A, ANP32B, DHX30, KIFC3, DNPH1, PLP2, ZNF219,
SPTB, MAPK3, FIBCD1, NCF2, NOTCH3, ITPA, FXYD6-FXYD2, GLS2, PSRC1, LSR, LMAN2, SLC7A8, MDFI, VPS35L, ACOT2, SUV39H1, CRIP2, TUBGCP3, MCM3, GTF3C6, TSSC4, MUC12, PHGDH, GPC1, KRT34,
CALB2, E2F2, HSPBP1, IL32, RPN1, MRPL12, DPAGT1, LMCD1, DDX54, PTPRF, C11orf68, PEMT, INPP5D, ZNF283, LAMTOR4, KAT5, MEAK7, RANGAP1, FBLN1, DCPS, DCTN2, MICAL2, RASL10B, NECTIN2, CDC42EP1,
MRPL24, ITGB5, SNX17, UBAP2L, IKBKE, BIRC7, MYL9, FCGRT, KRT7, PCOLCE, BAIAP2L1, NPM3, CGB8, PDGFC, GINS2, SHISA9, TUBA4A, PSMB5, FIS1, FSD1, VAMP8, MXRA8, MMP19, KRT17, IFITM2,
HSPB2, TMEM160, GPNMB, GPR87, TACR1, ZNF32, SCARA3, NDUFS2, CNN2, RUNX2, CRABP2, LY6K, MISP, GSTM4, DUS2, LIMCH1, CREB3L1, C8orf33, COL8A1, HOXA11, TFDP1, COMMD9, HRCT1, DPP9, SAFB,
DPYSL3, PPM1G, TOMM40L, B4GALNT4, PPP1R14B, CHCHD6, SPNS1, KRTAP2-3, ZNF358, CYB561, TEAD2, RAB15, FKBP9, MRPS15, PLEKHJ1, KPNB1, DCBLD1, SLC19A1, GPR162, CLMB, TMEM200C, COMMD7, CKAP4, ACOT1, MTA3,
PPIE, ASIC1, SH2D5, LCK, ALPL, LIF, PPP2R1A, PPP1R26, ADGRE5, ZNF467, ACKR3, TMEM45A, ELOVL6, AMIGO2, ZNF404, MYBL2, MZT2B, PRR12, ZFP64, ST6GALNAC5, MSANTD3, SPRYD4, MYOF, LIMS2, PPP4C,
SNUPN, BCL3, CRADD, RECQL5, DNAJC7, SORBS3, TMSB4X, ZNF821, CHRD, ENO1, BRK1, REXO2, SIRPA, PRKCH, MBOAT7, KCNK6, ADAMTS6, ARSI, CDA, SF3B3, JPH3, MRPL52, UQCC1, MUC1, PRPF40B,
L1CAM, SLC12A7, PES1, MRPS11, SLC43A3, LTBP4, PHETA2, IQSEC2, TPX2, MPP2, ALDH3B1, CPSF2, NUDT2, SF3B4, PLOD3, DNAJC8, PTGFRN, NAT14, WDR18, MMP2, KCNH2, P3H4, CFAP58, RAB1B, WNT11,
PVR, MED6, TROAP, SEMA3B, AOX1, KCTD15, RTF2, CDC42EP3, LGALS3BP, TNNT2, SLC7A11, SNRPA, ADGRL1, PTOV1, FJX1, KRT33B, CSTB, DCTPP1, SSRP1, CDT1, TRIOBP, CUEDC1, PLAUR, MCM5, OBSL1,
PIGU, PKIG, PARP2, FUS, ZNF346, EFEMP2, IRAK1, NDUFS3, TRIM16, DHRS13, LAMB3, MPST, TM4SF1, PTPRN, TRAF3IP2, NR2F6, MEX3A, ILF3, SACK1H, TLCD3A, SENP3, HOXC10, HPS4, ZMYM3, BATF3,
MCM7, APH1B, WNT6, RIN2, TCF7L1, GSG1, ZNF572, MTHFD1L, RNF103-CHMP3, MN1, TGFB2, FAM171A1, UPP1, GNB1, PDK2, ATN1, NDUFS6, CRYBG2, JADE2, EDN1, APOBEC3C, TPD52L1, ZNF395, GPX8, TSKU,
F12, NES, NHP2, TMEM40, HOXA7, TMEM126A, CUX1, PSMB8, RIN3, EPS8L2, TMEM268, MVB12A, EIF2S3, F2R, NDUFB7, MANBAL, SMG9, STXBP2, RNF217, CA12, VSIG10, SYCE1, STK36, PARD6G, PTPN9,
LSM5, MYL6B, TLN1, GKN1, SARS2, NDUFA10, DKK3, CRMP1, DDIT4, ADGRB1, UROD, PSPH, RHOBTB3, USF2, GADD45GIP1, ELAVL1, SARDH, MAPK12, NSD2, FOXF2, TAPBP, PRC1, MAP3K7CL, TMEM205, RBM3,
SPARC, MRPL34, HACL2, BANF1, L3MBTL2, RBM42, POLA2, DKC1, PFDN1, UBE2L3, AURKA, MTLN, CTSC, OVOL2, CGB3, LRRC41, DTX2, TMPRSS5, HOXB3, ARHGEF40, TNNC1, EI24, HSP90AB1, FCMR, AP2S1,
IGFBP6, NTPCR, MRPS34, SEMA4C, XBP1, CCDC167, HTATIP2, EXOC3, TNNI3, PPIL1
